ZNF519
Homo sapiens, CM4AI KOLF21J CRISPRi Gene Perturbation Atlas, Harmonizome

Up-regulated genes (207):
ABCG5, ABL1, ADGRA1, AGT, AGTR1, AIPL1, AQP7B, AQP8, AQP9, ARMC12, ARMS2, ART1, ASAP3, ASB11, ASPHD1, ATOH1, AWAT2, BDH2, C19orf67, C1orf146, C22orf31, C2orf66, C7, C9orf43, CAMK2A,
CBLIF, CCL5, CD274, CD8B2, CEACAM16, CHD6, CIAPIN1, CLEC11A, COMP, COX6C, CRYAA, CTAG2, CXCL14, CYP26B1, CYP2C18, CYP4F8, CYP51A1, DCBLD2, DERL1, DNASE1L2, DNMT3L, DPH3, EFCC1, ELFN2, ESAM,
ESYT1, EXOC3L1, FAM25C, FAM81B, FGF10, FGFBP1, FOXD1, FOXP2, GALR2, GDF10, GGTA1, GHRH, GLOD5, GOLGA8N, GPR149, GPR151, GPR22, GPR27, GPT, GZMB, H3C2, HBG2, HCRT, HES2, HHEX,
HIVEP1, HLA-DQB2, HSFX3, IFNE, IGIP, IL17B, IL2RG, IRAG1, ISLR2, KCNK15, KCNK4, KCNMB3, KCNV2, KL, KLK5, LDHAL6B, LOC124909439, LOXL4, LRRC75A, LY6S, LYRM2, LYVE1, MAGIX, MAP7D1, MAS1,
MGAT4D, MKRN3, MORC1, MUC5B, MUC6, MYBPC3, MYOC, MYOG, NDRG4, NFILZ, NIPAL4, NKX6-1, NOL4, NOL9, NR0B1, NR5A1, NRCAM, NSG2, NTHL1, NUTM2A, NXPH1, OAS2, OIT3, OOSP3, OR10G3,
OR2T8, OR2V2, OR52N4, OR6C2, OR9A4, OTOP3, PADI4, PCIF1, PDE1B, PGF, PIGZ, PLEKHA2, PNLIPRP2, PNMA2, PRKD3, PRR15L, PRSS33, PTTG2, PVALB, PXMP4, RAD50, RASGRF1, RASSF7, RGPD3, RTP4,
SAMD7, SCML4, SEC16A, SEMA6A, SEPTIN12, SH2D7, SIGLEC11, SIM2, SKOR2, SLAIN2, SLAMF1, SLC12A3, SLC16A6, SLC17A3, SLC22A11, SLC22A14, SLC24A3, SLC28A3, SLC2A7, SLC51B, SLC6A2, SMCO3, SMIM31, SOWAHB, SPATA9,
SPMAP2L, STX1A, SYCP2, SYTL4, TEKT2, TEX19, TG, TGM6, THRSP, TIMD4, TLR1, TMEM132C, TMEM215, TMEM225, TMEM89, TPM1, TRHR, TSHZ3, TSLIG3A, UCP3, UNKL, USP14, USP26, VWA2, YIPF4,
YWHAQ, ZMYND12, ZNF366, ZNF641, ZNF765, ZPLD1, ZPR1
